# Cancer cell response to natural killer cells in K-562, NK (activated natural killer) cells 250.0 M

Organism: Homo sapiens
Source: BioGRID ORCS
Library: CRISPRn (Settleman, 2019) (CRISPRn, knockout, Cas9)
Format: Pool, positive and negative selection
Genes scored: 20454
Analysis: MaGeCK
Hit criterion: Score.2 (FDR) <= 0.1 OR Score.4 (FDR) <= 0.1
Study: Pech MF (2019), PMID 31452512

authors screened for genes whose loss sensitized/protected K-562 cells to natural killer cells

Hits (22):
- DCAF15 (DDB1 and CUL4 associated factor 15): MAGeCK neg score 3.63e-10
- PTPN2 (protein tyrosine phosphatase non-receptor type 2): MAGeCK neg score 4.17e-10
- NECTIN2 (nectin cell adhesion molecule 2): MAGeCK neg score 7.68e-10
- SNF8 (SNF8 subunit of ESCRT-II): MAGeCK neg score 4.33e-09
- PTPN1 (protein tyrosine phosphatase non-receptor type 1): MAGeCK neg score 1.9e-07
- GEMIN4 (gem nuclear organelle associated protein 4): MAGeCK neg score 3.41e-07
- MGA (MAX dimerization protein MGA): MAGeCK neg score 4.17e-07
- COG7 (component of oligomeric golgi complex 7): MAGeCK neg score 5.49e-07
- MAGEA2B (MAGE family member A2B): MAGeCK neg score 5.71e-07
- RAD51D (RAD51 paralog D): MAGeCK neg score 9.88e-07
- RPL28 (ribosomal protein L28): MAGeCK neg score 2.51e-06
- NELFCD (negative elongation factor complex member C/D): MAGeCK neg score 6.81e-06
- H2AC13 (H2A clustered histone 13): MAGeCK neg score 8.04e-06
- ADAT2 (adenosine deaminase tRNA specific 2): MAGeCK neg score 1.06e-05
- JAK2 (Janus kinase 2): MAGeCK neg score 0.97
- DET1 (DET1 partner of COP1 E3 ubiquitin ligase): MAGeCK neg score 0.97
- ICAM1 (intercellular adhesion molecule 1): MAGeCK neg score 1
- IFNGR2 (interferon gamma receptor 2): MAGeCK neg score 1
- IFNGR1 (interferon gamma receptor 1): MAGeCK neg score 1
- STAT1 (signal transducer and activator of transcription 1): MAGeCK neg score 1
- JAK1 (Janus kinase 1): MAGeCK neg score 1
- PCGF5 (polycomb group ring finger 5): MAGeCK neg score 1

Cells: K-562 (Chronic Myeloid Leukemia Cell Line)
Setup: NK cell exposure, 8 Days, NK (activated natural killer) cells 250.0 M
Phenotype: cell proliferation
